# CPC004 HCC515 24H-brompheniramine maleate-10.0

Organism: Homo sapiens
Source: Enrichr library LINCS L1000 Chem Pert
Set type: genes differentially expressed after treatment with a drug or compound
Resource: https://clue.io/

Up-regulated or higher (98):
ARFIP1, MAPKBP1, RAB5A, EI24, ADAP1, LMO4, WIPF2, PHAF1, POLR2I, ALDH1L1, ACO2, CLCNKB, CYTH1, CD80, NSDHL, C1QA, IL21R, HTR5A, CYP1A2, STUM, MYCBP2, IL16, TCP10L3, OR10J1, CBLL1,
BCR, DNAJA2, GULP1, KIF1B, HNRNPH2, AFF1, ANXA7, TBC1D1, ASB8, TGFB3, ITGA8, ST3GAL6, PMP22, ITGA2, BTBD2, TALDO1, INTS9, ZWINT, NPDC1, C1QB, DOCK6, IGHM, DYNC1LI2, NPR2, NCR1,
NRP2, ALMS1, GNAI3, WASHC3, RPL18, ADRA2B, ATP6V0E1, FBXO9, C2CD5, PMPCA, EHD2, NPR1, INF2, ADRA2A, PNP, RBPMS, BTF3P11, LOC100499177, EPS8L1, EPS8, TRIM13, DAPK1, ADCY9, DMWD, ATP6V0A1,
KRT5, ACAA2, ARIH1, NQO2, PGAM1, FBXO7, CUL5, CAPRIN1, RAP2A, ZWILCH, KCNK5, ADRA1A, ASB4, C2orf68, NPBWR2, RIPOR1, PEX1, TIPARP, HSPA1L, YME1L1, C6orf120, DTL, CCDC30

Down-regulated or lower (103):
- PPP1R17 (protein phosphatase 1 regulatory subunit 17)
- ATP2C1 (ATPase secretory pathway Ca2+ transporting 1)
- ISYNA1 (inositol-3-phosphate synthase 1)
- ADGRA2 (adhesion G protein-coupled receptor A2)
- CNOT4 (CCR4-NOT transcription complex subunit 4)
- CHN2 (chimerin 2)
- RPN1 (ribophorin I)
- CLN3 (CLN3 lysosomal/endosomal transmembrane protein, battenin)
- CD69 (CD69 molecule)
- CCDC81 (coiled-coil domain containing 81)
- DEPDC5 (DEP domain containing 5, GATOR1 subcomplex subunit)
- LSR (lipolysis stimulated lipoprotein receptor)
- BCAT1 (branched chain amino acid transaminase 1)
- ACSL5 (acyl-CoA synthetase long chain family member 5)
- ARL2BP (ARF like GTPase 2 binding protein)
- CARMIL1 (capping protein regulator and myosin 1 linker 1)
- C10orf95 (chromosome 10 open reading frame 95)
- DICER1 (dicer 1, ribonuclease III)
- COL11A1 (collagen type XI alpha 1 chain)
- HCN2 (hyperpolarization activated cyclic nucleotide gated potassium and sodium channel 2)
- DCAKD (dephospho-CoA kinase domain containing)
- CMKLR1 (chemerin chemokine-like receptor 1)
- AP3S2 (adaptor related protein complex 3 subunit sigma 2)
- BNC2 (basonuclin zinc finger protein 2)
- BTBD3 (BTB domain containing 3)
- RRP12 (ribosomal RNA processing 12 homolog)
- ASPH (aspartate beta-hydroxylase)
- CRB1 (crumbs cell polarity complex component 1)
- RAB31 (RAB31, member RAS oncogene family)
- DKK3 (dickkopf Wnt signaling pathway inhibitor 3)
- DAXX (death domain associated protein)
- HBB (hemoglobin subunit beta)
- DNAJC1 (DnaJ heat shock protein family (Hsp40) member C1)
- ARL3 (ARF like GTPase 3)
- DDOST (dolichyl-diphosphooligosaccharide--protein glycosyltransferase non-catalytic subunit)
- XBP1 (X-box binding protein 1)
- ACSBG1 (acyl-CoA synthetase bubblegum family member 1)
- CLN8 (CLN8 transmembrane ER and ERGIC protein)
- ART3 (ADP-ribosyltransferase 3 (inactive))
- CADM4 (cell adhesion molecule 4)
- MAPKAPK5 (MAPK activated protein kinase 5)
- PUF60 (poly(U) binding splicing factor 60)
- CDKN2D (cyclin dependent kinase inhibitor 2D)
- FKBP2 (FKBP prolyl isomerase 2)
- SLC25A16 (solute carrier family 25 member 16)
- LINC01558 (long intergenic non-protein coding RNA 1558)
- PIGB (phosphatidylinositol glycan anchor biosynthesis class B)
- ARF6 (ARF GTPase 6)
- ARHGAP35 (Rho GTPase activating protein 35)
- ANKRA2 (ankyrin repeat family A member 2)
- DEGS1 (delta 4-desaturase, sphingolipid 1)
- F7 (coagulation factor VII)
- DKC1 (dyskerin pseudouridine synthase 1)
- ADCK2 (aarF domain containing kinase 2)
- STX4 (syntaxin 4)
- ATXN2L (ataxin 2 like)
- TSPAN3 (tetraspanin 3)
- CCL18 (C-C motif chemokine ligand 18)
- CDCP1 (CUB domain containing protein 1)
- HAX1 (HCLS1 associated protein X-1)
- BHMT2 (betaine--homocysteine S-methyltransferase 2)
- CPNE6 (copine 6)
- BIN1 (bridging integrator 1)
- SH3BP5 (SH3 domain binding protein 5)
- SOX4 (SRY-box transcription factor 4)
- CRNN (cornulin)
- CD1B (CD1b molecule)
- SATB1 (SATB homeobox 1)
- F11R (F11 receptor)
- CHRNA4 (cholinergic receptor nicotinic alpha 4 subunit)
- DSCC1 (DNA replication and sister chromatid cohesion 1)
- ADAMTS7 (ADAM metallopeptidase with thrombospondin type 1 motif 7)
- BACH1 (BTB domain and CNC homolog 1)
- EPHA3 (EPH receptor A3)
- FGFR2 (fibroblast growth factor receptor 2)
- PTPRC (protein tyrosine phosphatase receptor type C)
- COL16A1 (collagen type XVI alpha 1 chain)
- ATP6V1D (ATPase H+ transporting V1 subunit D)
- CD81 (CD81 molecule)
- INHBE (inhibin subunit beta E)
- CA14 (carbonic anhydrase 14)
- EED (embryonic ectoderm development)
- GUCY1A2 (guanylate cyclase 1 soluble subunit alpha 2)
- NENF (neudesin neurotrophic factor)
- SLC25A5 (solute carrier family 25 member 5)
- IGFBP1 (insulin like growth factor binding protein 1)
- ARHGAP15 (Rho GTPase activating protein 15)
- ADAM17 (ADAM metallopeptidase domain 17)
- FAM53B (family with sequence similarity 53 member B)
- GABRG2 (gamma-aminobutyric acid type A receptor subunit gamma2)
- TCERG1 (transcription elongation regulator 1)
- COL10A1 (collagen type X alpha 1 chain)
- TMCO1 (transmembrane and coiled-coil domains 1)
- FOLH1 (folate hydrolase 1)
- ANKRD36BP2 (ankyrin repeat domain 36B pseudogene 2)
- AKR1C1 (aldo-keto reductase family 1 member C1)
- CIAO3 (cytosolic iron-sulfur assembly component 3)
- DDR1 (discoidin domain receptor tyrosine kinase 1)
- EIF4EBP1 (eukaryotic translation initiation factor 4E binding protein 1)
- EPHB1 (EPH receptor B1)
- AMIGO2 (adhesion molecule with Ig like domain 2)
- BCLAF1 (BCL2 associated transcription factor 1)
- TFAP2A (transcription factor AP-2 alpha)
